Organism: Homo sapiens
Source: Enrichr library LINCS L1000 Chem Pert
Set type: genes differentially expressed after treatment with a drug or compound
Resource: https://clue.io/

Up-regulated or higher (92):
- ACSBG1 (acyl-CoA synthetase bubblegum family member 1)
- ACTL8 (actin like 8)
- ADA (adenosine deaminase)
- ADAM17 (ADAM metallopeptidase domain 17)
- ADH5 (alcohol dehydrogenase 5 (class III), chi polypeptide)
- ADRA1A (adrenoceptor alpha 1A)
- AKR1C1 (aldo-keto reductase family 1 member C1)
- ALDOB (aldolase, fructose-bisphosphate B)
- ALDOC (aldolase, fructose-bisphosphate C)
- AMT (aminomethyltransferase)
- AMZ2 (archaelysin family metallopeptidase 2)
- ANKRD12 (ankyrin repeat domain 12)
- AP1M2 (adaptor related protein complex 1 subunit mu 2)
- ARFGAP1 (ARF GTPase activating protein 1)
- ART3 (ADP-ribosyltransferase 3 (inactive))
- ASB4 (ankyrin repeat and SOCS box containing 4)
- ASB6 (ankyrin repeat and SOCS box containing 6)
- ASRGL1 (asparaginase and isoaspartyl peptidase 1)
- ASXL2 (ASXL transcriptional regulator 2)
- ATP11A (ATPase phospholipid transporting 11A)
- ATP2B3 (ATPase plasma membrane Ca2+ transporting 3)
- B3GNT1
- C11ORF48
- CAPG (capping actin protein, gelsolin like)
- CAPZA2 (capping actin protein of muscle Z-line subunit alpha 2)
- CASKIN2 (CASK interacting protein 2)
- CASP6 (caspase 6)
- CCL25 (C-C motif chemokine ligand 25)
- CCR3 (C-C motif chemokine receptor 3)
- CD4 (CD4 molecule)
- CD81 (CD81 molecule)
- CDH3 (cadherin 3)
- CDHR1 (cadherin related family member 1)
- CEP135 (centrosomal protein 135)
- CEP97 (centrosomal protein 97)
- CLDN7 (claudin 7)
- CLN3 (CLN3 lysosomal/endosomal transmembrane protein, battenin)
- COQ8A (coenzyme Q8A)
- CTF1 (cardiotrophin 1)
- CYP1A2 (cytochrome P450 family 1 subfamily A member 2)
- DEFB1 (defensin beta 1)
- DICER1 (dicer 1, ribonuclease III)
- DNAI2 (dynein axonemal intermediate chain 2)
- DNASE1L1 (deoxyribonuclease 1 like 1)
- ENDOU (endonuclease, poly(U) specific)
- EP300 (EP300 lysine acetyltransferase)
- ERAP1 (endoplasmic reticulum aminopeptidase 1)
- ERGIC3 (ERGIC and golgi 3)
- ERLIN1 (ER lipid raft associated 1)
- ESR1 (estrogen receptor 1)
- FN1 (fibronectin 1)
- GABRB3 (gamma-aminobutyric acid type A receptor subunit beta3)
- GAS2 (growth arrest specific 2)
- GLP2R (glucagon like peptide 2 receptor)
- GLUL (glutamate-ammonia ligase)
- GNRHR (gonadotropin releasing hormone receptor)
- GPD2 (glycerol-3-phosphate dehydrogenase 2)
- GUF1 (GTP binding elongation factor GUF1)
- GYG2 (glycogenin 2)
- HEBP1 (heme binding protein 1)
- HLF (HLF transcription factor, PAR bZIP family member)
- HLTF (helicase like transcription factor)
- HNF4G (hepatocyte nuclear factor 4 gamma)
- HNRNPDL (heterogeneous nuclear ribonucleoprotein D like)
- HNRNPH2 (heterogeneous nuclear ribonucleoprotein H2)
- HSP90B1 (heat shock protein 90 beta family member 1)
- HSPH1 (heat shock protein family H (Hsp110) member 1)
- IGHM (immunoglobulin heavy constant mu)
- IL16 (interleukin 16)
- JPT2 (Jupiter microtubule associated homolog 2)
- KCND3 (potassium voltage-gated channel subfamily D member 3)
- KIF5C (kinesin family member 5C)
- KIRREL1 (kirre like nephrin family adhesion molecule 1)
- KRT4 (keratin 4)
- LAP3 (leucine aminopeptidase 3)
- LOXL1 (lysyl oxidase like 1)
- MELK (maternal embryonic leucine zipper kinase)
- METTL4 (methyltransferase 4, N6-adenosine)
- NUSAP1 (nucleolar and spindle associated protein 1)
- OAT (ornithine aminotransferase)
- PDLIM4 (PDZ and LIM domain 4)
- PGM5 (phosphoglucomutase 5)
- PHGDH (phosphoglycerate dehydrogenase)
- PTK2B (protein tyrosine kinase 2 beta)
- RNF34 (ring finger protein 34)
- SH3BP5 (SH3 domain binding protein 5)
- SLC5A6 (solute carrier family 5 member 6)
- SYNGR3 (synaptogyrin 3)
- TNK2 (tyrosine kinase non receptor 2)
- USP14 (ubiquitin specific peptidase 14)
- UTP14A (UTP14A small subunit processome component)
- ZNF586 (zinc finger protein 586)

Down-regulated or lower (55):
- BMP3 (bone morphogenetic protein 3)
- H2BC8 (H2B clustered histone 8)
- ADAM28 (ADAM metallopeptidase domain 28)
- COPS8 (COP9 signalosome subunit 8)
- CDK10 (cyclin dependent kinase 10)
- PSMD10 (proteasome 26S subunit, non-ATPase 10)
- EML3 (EMAP like 3)
- CNGB1 (cyclic nucleotide gated channel subunit beta 1)
- AGPAT4 (1-acylglycerol-3-phosphate O-acyltransferase 4)
- IGFBP1 (insulin like growth factor binding protein 1)
- ZNF83 (zinc finger protein 83)
- GAL (galanin and GMAP prepropeptide)
- CNIH1 (cornichon family member 1)
- ARHGAP26 (Rho GTPase activating protein 26)
- AZGP1 (alpha-2-glycoprotein 1, zinc-binding)
- BTBD3 (BTB domain containing 3)
- AGPAT1 (1-acylglycerol-3-phosphate O-acyltransferase 1)
- IGFBP2 (insulin like growth factor binding protein 2)
- ACTL7A (actin like 7A)
- BAD (BCL2 associated agonist of cell death)
- KRT31 (keratin 31)
- GRK6 (G protein-coupled receptor kinase 6)
- PDIA6 (protein disulfide isomerase family A member 6)
- CD163 (CD163 molecule)
- AP3S2 (adaptor related protein complex 3 subunit sigma 2)
- MTMR7 (myotubularin related protein 7)
- CCDC81 (coiled-coil domain containing 81)
- DDX27 (DEAD-box helicase 27)
- ECEL1 (endothelin converting enzyme like 1)
- COX7C (cytochrome c oxidase subunit 7C)
- HSPG2 (heparan sulfate proteoglycan 2)
- IPO7 (importin 7)
- LOC220594
- NCR3 (natural cytotoxicity triggering receptor 3)
- CXCR5 (C-X-C motif chemokine receptor 5)
- ASAP3 (ArfGAP with SH3 domain, ankyrin repeat and PH domain 3)
- COL4A3 (collagen type IV alpha 3 chain)
- BCAR3 (BCAR3 adaptor protein, NSP family member)
- CHAC1 (ChaC glutathione specific gamma-glutamylcyclotransferase 1)
- CD7 (CD7 molecule)
- DAXX (death domain associated protein)
- KLK13 (kallikrein related peptidase 13)
- COPS7B (COP9 signalosome subunit 7B)
- MAP2K2 (mitogen-activated protein kinase kinase 2)
- ITGA2B (integrin subunit alpha 2b)
- ASS1 (argininosuccinate synthase 1)
- LHFPL6 (LHFPL tetraspan subfamily member 6)
- ASMT (acetylserotonin O-methyltransferase)
- IL13RA1 (interleukin 13 receptor subunit alpha 1)
- CYP2E1 (cytochrome P450 family 2 subfamily E member 1)
- PTPRC (protein tyrosine phosphatase receptor type C)
- ARHGEF18 (Rho/Rac guanine nucleotide exchange factor 18)
- ZNF821 (zinc finger protein 821)
- TAF1D (TATA-box binding protein associated factor, RNA polymerase I subunit D)
- IFT74 (intraflagellar transport 74)

Gene list: CPC008 HEPG2 6H-ncgc00182362-01-10.0
